BRD-K64800655_PHA-793887_MCF10A_3_h_1.11_um
Homo sapiens, Harmonizome dataset LINCS L1000 CMAP Signatures of Differentially Expressed Genes for Small Molecules

Set type: small molecule perturbation
Association: gene-small molecule associations by differential expression of gene following small molecule perturbation
Measurement: gene expression by L1000 assay

Increased expression (38):
- ABCD3 (ATP binding cassette subfamily D member 3)
- CA12 (carbonic anhydrase 12)
- CFB (complement factor B)
- CLIC3 (CLIC family member 3)
- CLU (clusterin)
- DIO2 (iodothyronine deiodinase 2)
- DYNLT1 (dynein light chain Tctex-type 1)
- EDNRA (endothelin receptor type A)
- EGR1 (early growth response 1)
- GATA3 (GATA binding protein 3)
- GJA1 (gap junction protein alpha 1)
- GSTM3 (glutathione S-transferase mu 3)
- H1-2 (H1.2 linker histone, cluster member)
- H2BC12 (H2B clustered histone 12)
- H2BC12L (H2B clustered histone 12 like)
- HPGD (15-hydroxyprostaglandin dehydrogenase)
- IFI6 (interferon alpha inducible protein 6)
- IFIT1 (interferon induced protein with tetratricopeptide repeats 1)
- ISG15 (ISG15 ubiquitin like modifier)
- LEF1 (lymphoid enhancer binding factor 1)
- MMP11 (matrix metallopeptidase 11)
- MOXD1 (monooxygenase DBH like 1)
- NPDC1 (neural proliferation, differentiation and control 1)
- NR2F2 (nuclear receptor subfamily 2 group F member 2)
- PEG10 (paternally expressed 10)
- PRAME (PRAME nuclear receptor transcriptional regulator)
- PRKCQ (protein kinase C theta)
- RGCC (regulator of cell cycle)
- RGS16 (regulator of G protein signaling 16)
- RGS5 (regulator of G protein signaling 5)
- SDC2 (syndecan 2)
- SELENOW (selenoprotein W)
- SERPINE2 (serpin family E member 2)
- SLC26A2 (solute carrier family 26 member 2)
- SNHG32 (small nucleolar RNA host gene 32)
- STK39 (serine/threonine kinase 39)
- TP53I3 (tumor protein p53 inducible protein 3)
- TUBB6 (tubulin beta 6 class V)

Decreased expression (67):
- 1060P11.3
- ADRB2 (adrenoceptor beta 2)
- AKR1C2 (aldo-keto reductase family 1 member C2)
- AKR1C3 (aldo-keto reductase family 1 member C3)
- ANP32E (acidic nuclear phosphoprotein 32 family member E)
- ANPEP (alanyl aminopeptidase, membrane)
- ARID4B (AT-rich interaction domain 4B)
- ASPM (assembly factor for spindle microtubules)
- AURKA (aurora kinase A)
- BIK (BCL2 interacting killer)
- CAMP (cathelicidin antimicrobial peptide)
- CCNA2 (cyclin A2)
- CCNF (cyclin F)
- CDKN1B (cyclin dependent kinase inhibitor 1B)
- CEBPB (CCAAT enhancer binding protein beta)
- CENPA (centromere protein A)
- CKS2 (CDC28 protein kinase regulatory subunit 2)
- CSGALNACT1 (chondroitin sulfate N-acetylgalactosaminyltransferase 1)
- CYBA (cytochrome b-245 alpha chain)
- DDIT4 (DNA damage inducible transcript 4)
- DHRS2 (dehydrogenase/reductase 2)
- DPYSL3 (dihydropyrimidinase like 3)
- DUSP6 (dual specificity phosphatase 6)
- EIF5 (eukaryotic translation initiation factor 5)
- F2RL1 (F2R like trypsin receptor 1)
- FRAT2 (FRAT regulator of Wnt signaling pathway 2)
- GAS1 (growth arrest specific 1)
- HLF (HLF transcription factor, PAR bZIP family member)
- HMG20B (high mobility group 20B)
- HOXA5 (homeobox A5)
- IRS2 (insulin receptor substrate 2)
- KDM3A (lysine demethylase 3A)
- KIF14 (kinesin family member 14)
- KLF11 (KLF transcription factor 11)
- KLHL2 (kelch like family member 2)
- KRT14 (keratin 14)
- KRT17 (keratin 17)
- KRT7 (keratin 7)
- KYNU (kynureninase)
- MT1H (metallothionein 1H)
- MT1X (metallothionein 1X)
- MT2A (metallothionein 2A)
- MYC (MYC proto-oncogene, bHLH transcription factor)
- NFIL3 (nuclear factor, interleukin 3 regulated)
- NPTX1 (neuronal pentraxin 1)
- NPY (neuropeptide Y)
- NTRK2 (neurotrophic receptor tyrosine kinase 2)
- PITPNC1 (phosphatidylinositol transfer protein cytoplasmic 1)
- PRNP (prion protein (Kanno blood group))
- PRUNE1 (prune exopolyphosphatase 1)
- PTGER4 (prostaglandin E receptor 4)
- RBM38 (RNA binding motif protein 38)
- RGS2 (regulator of G protein signaling 2)
- RHOB (ras homolog family member B)
- SERPINE1 (serpin family E member 1)
- SFRP4 (secreted frizzled related protein 4)
- SMAD3 (SMAD family member 3)
- SORL1 (sortilin related receptor 1)
- SOX4 (SRY-box transcription factor 4)
- SRSF7 (serine and arginine rich splicing factor 7)
- ST6GAL1 (ST6 beta-galactoside alpha-2,6-sialyltransferase 1)
- TENT5A (terminal nucleotidyltransferase 5A)
- TFPI (tissue factor pathway inhibitor)
- TGFBR2 (transforming growth factor beta receptor 2)
- TGFBR3 (transforming growth factor beta receptor 3)
- TGIF1 (TGFB induced factor homeobox 1)
- ZFP36L2 (ZFP36 like 2 zinc finger CCCH-type)
